# Indacaterol (maleate)_NCI-H661

Organism: Homo sapiens
Source: Harmonizome dataset Tahoe Therapeutics Tahoe 100M Perturbation Atlas
Set type: drug perturbation
Association: gene-drug perturbation associations by differential expression of gene following drug perturbation
Measurement: gene expression by RNA-seq

Indacaterol (maleate) perturbation in NCI-H661 cell line (Tahoe Therapeutics)

Increased expression (100):
TMSB4X, HSP90AB1, HSP90B1, B2M, PGAP1, HDAC9, SLC2A3, KMT2E, TSC22D2, KDM3A, TPM3, SUPT5H, DSCAM, DYRK1A, ITGAV, HIF1A, CDC73, HSP90AA1, MBIP, HNRNPA2B1, SET, KDM6A, TRA2A, NPM1, CHD1,
SPAG9, HMGCS1, PDIA6, FNDC3B, CNOT4, NAMPT, MED13L, ADAM9, NCKAP1, PCCA, PPP4R1, HYCC1, GPBP1, ACSL3, MEMO1, MEF2A, RBPJ, NFKBIA, ACTR3, HNRNPDL, CCNL1, USP53, EEF2, RPS2, ANKRD12,
ALDH1A1, CANX, MIER1, EZR, USP9X, LAMP2, QKI, MITF, PCDH18, HNRNPR, B4GALT5, RPL3, SMG7, STT3B, ERRFI1, FNBP1L, NDUFV2, NRDC, PNN, RPS12, SETD5, HNRNPA3, MAPRE1, COL11A1, CALR,
YWHAE, FMR1, UACA, MCL1, PRKCI, PCBP2, ANXA1, EEIG2, NPEPPS, CBX3, CTNNB1, GOLIM4, ROCK2, EIF4B, LSM14A, OSBPL9, TM7SF3, RYBP, SUCO, WDR12, TAF15, JUN, BCLAF1, ANKRD11, RANBP9

Decreased expression (100):
- ERBB4 (erb-b2 receptor tyrosine kinase 4)
- HSPA5 (heat shock protein family A (Hsp70) member 5)
- CDH6 (cadherin 6)
- CDH10 (cadherin 10)
- COL5A2 (collagen type V alpha 2 chain)
- CADM2 (cell adhesion molecule 2)
- FOXP2 (forkhead box P2)
- DST (dystonin)
- TENM3 (teneurin transmembrane protein 3)
- BACH2 (BACH transcriptional regulator 2)
- IMMP2L (inner mitochondrial membrane peptidase subunit 2)
- ACTG1 (actin gamma 1)
- ADGRL2 (adhesion G protein-coupled receptor L2)
- VIM (vimentin)
- MEIS2 (Meis homeobox 2)
- TOP2A (DNA topoisomerase II alpha)
- RBMS3 (RNA binding motif single stranded interacting protein 3)
- RALGAPA1 (Ral GTPase activating protein catalytic subunit alpha 1)
- PCLO (piccolo presynaptic cytomatrix protein)
- RPLP1 (ribosomal protein lateral stalk subunit P1)
- TMSB10 (thymosin beta 10)
- GNB1 (G protein subunit beta 1)
- HS3ST5 (heparan sulfate-glucosamine 3-sulfotransferase 5)
- GAPDH (glyceraldehyde-3-phosphate dehydrogenase)
- ZFPM2 (zinc finger protein, FOG family member 2)
- HMGA2 (high mobility group AT-hook 2)
- H1-0 (H1.0 linker histone)
- SEMA3C (semaphorin 3C)
- LOC112694756 (uncharaterized LOC112694756)
- SYT1 (synaptotagmin 1)
- PLEKHG1 (pleckstrin homology and RhoGEF domain containing G1)
- PARD3B (par-3 family cell polarity regulator beta)
- AHNAK (AHNAK nucleoprotein)
- PRKD1 (protein kinase D1)
- GPC3 (glypican 3)
- RPS16 (ribosomal protein S16)
- EIF3H (eukaryotic translation initiation factor 3 subunit H)
- NCAM2 (neural cell adhesion molecule 2)
- SMYD3 (SET and MYND domain containing 3)
- LAMA4 (laminin subunit alpha 4)
- ADGRV1 (adhesion G protein-coupled receptor V1)
- METAP2 (methionyl aminopeptidase 2)
- ARL6IP1 (ARL6 interacting reticulophagy regulator 1)
- NFE2L2 (NFE2 like bZIP transcription factor 2)
- LIN28B (lin-28 RNA binding posttranscriptional regulator B)
- DMD (dystrophin)
- EIF1 (eukaryotic translation initiation factor 1)
- G2E3 (G2/M-phase specific E3 ubiquitin protein ligase)
- CSMD3 (CUB and Sushi multiple domains 3)
- RPL35A (ribosomal protein L35a)
- SIPA1L3 (signal induced proliferation associated 1 like 3)
- TAS2R14 (taste 2 receptor member 14)
- FAM177A1 (family with sequence similarity 177 member A1)
- PBX3 (PBX homeobox 3)
- TPX2 (TPX2 microtubule nucleation factor)
- TRPS1 (transcriptional repressor GATA binding 1)
- SLC25A5 (solute carrier family 25 member 5)
- DCBLD2 (discoidin, CUB and LCCL domain containing 2)
- ACTN4 (actinin alpha 4)
- ATP5F1B (ATP synthase F1 subunit beta)
- NFIA (nuclear factor I A)
- VPS13B (vacuolar protein sorting 13 homolog B)
- COLGALT2 (collagen beta(1-O)galactosyltransferase 2)
- ZC3HAV1 (zinc finger CCCH-type containing, antiviral 1)
- RPL30 (ribosomal protein L30)
- ZNF385D (zinc finger protein 385D)
- NEBL (nebulette)
- CUX1 (cut like homeobox 1)
- ABCA1 (ATP binding cassette subfamily A member 1)
- CDC50A (cell division cycle 50 P4-ATPase accessory subunit A)
- CLTC (clathrin heavy chain)
- DNAJC1 (DnaJ heat shock protein family (Hsp40) member C1)
- HP1BP3 (heterochromatin protein 1 binding protein 3)
- RAD51B (RAD51 paralog B)
- MKI67 (marker of proliferation Ki-67)
- HMGB1 (high mobility group box 1)
- COL3A1 (collagen type III alpha 1 chain)
- AK1 (adenylate kinase 1)
- VCL (vinculin)
- COL1A2 (collagen type I alpha 2 chain)
- SLIT2 (slit guidance ligand 2)
- MARCKS (myristoylated alanine rich protein kinase C substrate)
- ADNP (activity dependent neuroprotector homeobox)
- NR6A1 (nuclear receptor subfamily 6 group A member 1)
- HMGB2 (high mobility group box 2)
- BPTF (bromodomain PHD finger transcription factor)
- TNRC6B (trinucleotide repeat containing adaptor 6B)
- SIK2 (salt inducible kinase 2)
- SGO2 (shugoshin 2)
- ANXA2 (annexin A2)
- CENPE (centromere protein E)
- SHROOM3 (shroom family member 3)
- FBXO17 (F-box protein 17)
- PRELID2 (PRELI domain containing 2)
- PALM2AKAP2 (PALM2 and AKAP2 fusion)
- SRP72 (signal recognition particle 72)
- MYL12B (myosin light chain 12B)
- HS6ST2 (heparan sulfate 6-O-sulfotransferase 2)
- ROBO1 (roundabout guidance receptor 1)
- TXNRD1 (thioredoxin reductase 1)
